Gene set: DGKH
Species: Homo sapiens
Database: Harmonizome dataset LINCS L1000 CMAP CRISPR Knockout Consensus Signatures
Description: diacylglycerol kinase, eta. This gene encodes a member of the diacylglycerol kinase (DGK) enzyme family. Members of this family are involved in regulating intracellular concentrations of diacylglycerol and phosphatidic acid. Variation in this gene has been associated with bipolar disorder. Alternatively spliced transcript variants have been identified. [provided by RefSeq, Jul 2014] (NCBI Entrez Gene Database, 160851)
Link: https://ncbi.nlm.nih.gov/gene/160851
Set type: gene perturbation
Association: gene-gene associations by differential expression of gene A following perturbation of gene B
Measurement: gene expression by L1000 assay

Increased expression (249):
STK10, IFI6, IFI27, TFPI2, ISG15, PROM1, S100P, HSPA2, SCG5, TUBB2A, XIC, HSPA1A, EGR1, SRPX, CDKN1A, AOC1, SERPINB2, RCAN1, EGR3, MX1, RELB, SCGB2A1, DDIT3, IFIT1, SPRY4,
SLC1A1, CXCL12, CXCL8, AKAP12, ATF3, NT5E, ITM2C, EIF5A, MDK, PITX3, GNAS, SLC26A3, IFI44L, PPP1R15A, OAT, PLIN2, IL1B, CALML5, TAC1, CLDN3, TARP, CHAC1, ECM1, TSPAN5, ICAM2,
CANT1, CYBA, HMOX1, ARMCX1, IL17RB, TNIP1, IFITM3, IFITM1, MGLL, SNHG32, TNFRSF10B, PCK1, MAFF, CTH, CLCA1, LAT2, INHBA, IRF7, FOSB, IFI44, KLF2, QPCT, ACSL5, NPIPB3, NVL,
IL6R, GPX7, DUSP5, TEX10, SPON1, MAOB, CXCL1, KLF6, HERC6, THBS1, IER5, SP110, G0S2, ETFB, ARID4A, PCSK1N, MAP1LC3B, HMGA1, RPS27L, JUNB, RHOC, GADD45A, HLA-B, LIF, SLC44A4,
SAT1, HTRA1, UBE2L6, NEU1, CLDN4, BPHL, DLK1, LGALS1, HERC5, CEMIP, RRAGD, INAVA, EFNB2, LAMC2, MUC2, STX18, PRSS8, DUSP6, BASP1, MFAP3L, XBP1, MSX1, RRAGC, VAMP8, AKIRIN1,
CEACAM1, PMAIP1, ISG20, TCL1A, AMH, PTN, KLF10, H1-0, TNFAIP3, OLFML3, GLRX, CREB3L1, FKBP11, H2AC6, ABCG2, EMX2, SLC12A2, RASSF2, RPL26L1, TENT5A, BUD31, BCL2A1, AREG, CTSG, EDN3,
SLC5A6, GRN, MAGEH1, SGCE, ATP6V0D1, KRT19, CAB39, AHCY, MLF1, PBLD, BBOX1, ZIC1, ATOX1, ADAMTS1, CD59, GPM6B, IFITM2, ARHGEF2, IFI35, GDF15, TIMM9, C1orf54, GOT1, NEFH, SMAD3,
HOMER3, HLA-A, MMP1, CLDN10, COL9A3, APOD, MFAP2, PITPNC1, TIMP1, ODC1, PHLDA2, ANXA6, SNAP25, PAGE4, SARS1, IER2, NFIL3, FABP5, MT1E, NDUFB7, GPR137B, RUBCNL, PEG3, DNAJB6, GYPC,
RASGRP2, CREM, ZG16, H2BC5, ABCB1, RAMP1, PYCARD, AZGP1, SEMA5A, SWAP70, SERHL2, ARSL, ZFP36, IL1A, STAMBP, GNG7, ABCA8, IL13RA2, SMURF2, CPM, BTG1, LCP1, CD37, HOXC6, ELOVL1,
RSAD2, MT1M, CXCL3, ARG1, PLIN3, ERCC1, CCNA2, PDCD4, MRPS16, LAPTM5, LCN2, SPINK4, IFIH1, REG1B, PPIF, KLF4, SP100, RPS14P3, GUCY1A1, HSD11B2, SNAI2, SOX9, CLIP2, S100A7

Decreased expression (249):
CXCL9 EFEMP1 MAGEA3 KDM5D ANOS1 AKR1C3 PPL IDO1 GLUL LYZ EIF1AY MDFIC LIMCH1 NELL2 GBP2 PBX1 GBP1 LMO3 CXCL10 TIA1 DAPK1 KYNU MPZL2 DPYD C1QB
LEF1 PTGER4 ENO2 DNAJA3 PMP22 KRT13 GPX2 MMP12 OLFM1 SERPING1 CTSH SLC6A8 RPS4Y1 NTS FGG POSTN RARRES2 MMP2 KIF14 FBP1 APOL1 CA9 ZFC3H1 C3 CCNB1
TAGLN CFH GABRE GPRC5A COXFA4L2 GAS1 CDKN1B CYP4B1 S100A8 CCP110 CADM1 SCD FBLN1 SLPI PAN2 CD163 COL5A2 SUB1 CAV1 ATMIN DDHD2 MAGEA12 SDC2 KRT17 PAK2
PCYOX1 CFD IRS1 CHST1 ELP1 ZNF217 PLOD2 EIF4G1 SLC29A1 PIGB NRCAM CBX3 EMC2 DPYSL3 SEMA3C ACTC1 MCCC2 S100A2 AK4 PAFAH1B1 SAA4 ABCC1 CRTC3 FZD2 ST6GALNAC5
MRTFB DIXDC1 CXCL11 TMT1A CAV2 CBX1 ALOX5 ABCB6 NUCKS1 ECT2 CFB NRN1 AKR1C2 ICMT CRIM1 MYO5C ASPM FADS1 SKP2 KIF23 IL32 C1QA CP PCNA AKR1B10
TP63 ID1 YTHDC2 IKBKE CBS PHACTR2 TPD52L1 MAN2A1 TFAP2A FUBP1 MEIS2 SLIT2 TNFSF13 EDEM1 RXRA KIF1B SORD HK2 LTA4H NIT1 NACC2 SNX10 LAMA5 F13A1 TNS3
NAV2 AKR1C1 MAD2L1 CLDN1 RGS13 VSIG4 PLK1 AOC3 SLC27A3 NOTCH3 ACSL4 DUOX2 HNRNPH1 LUC7L3 ITM2A MTCL1 YWHAE TTN MYL9 RDX LTBP2 PPP1R3C CDK5RAP3 ADARB1 PIR
FAM13A UPK1B TGM2 C1RL GMCL1 GCA SLC25A46 SLCO3A1 UBP1 GPNMB TRIM29 FZD10 EPB41L4B DLG1 PSCA CYP26B1 ESYT1 SPRR3 CCR2 MET C1R SMYD2 FPGS HNRNPA3 FGL2
STAT1 SUN1 DHCR24 LUM CD2 TMCC1 SYNC SNX1 PRKCI ARPP19 PPP2R1B DPAGT1 ADAMTSL3 NPM3 SREBF1 TYMP PRKD3 PBK JADE1 TMEM14A SERPINB3 CES1 SPP1 SPR PCP4
LRP8 PGD PNISR RGS5 CCL18 DDR2 GZMK HACD1 C7 WNT5A PNPLA6 CAND1 NOTCH2 EIF2AK2 TULP4 SUCLA2 APPBP2 RBM6 TMEM109 EGLN3 PUS7 GCLC RIMS3 PLEKHJ1
